# BRD-K28296557_Akt inhibitor IV_NCIH2073_6.0_h_10.0_um

Organism: Homo sapiens
Source: Harmonizome dataset LINCS L1000 CMAP Signatures of Differentially Expressed Genes for Small Molecules
Set type: small molecule perturbation
Association: gene-small molecule associations by differential expression of gene following small molecule perturbation
Measurement: gene expression by L1000 assay

Increased expression (120):
- RB1CC1 (RB1 inducible coiled-coil 1)
- SLC25A46 (solute carrier family 25 member 46)
- GADD45B (growth arrest and DNA damage inducible beta)
- SLC1A4 (solute carrier family 1 member 4)
- MYH2 (myosin heavy chain 2)
- COL1A1 (collagen type I alpha 1 chain)
- STC2 (stanniocalcin 2)
- SNAPC1 (small nuclear RNA activating complex polypeptide 1)
- PROM1 (prominin 1)
- GSTT1 (glutathione S-transferase theta 1)
- ARHGEF2 (Rho/Rac guanine nucleotide exchange factor 2)
- LGALS4 (galectin 4)
- ACTA1 (actin alpha 1, skeletal muscle)
- UGP2 (UDP-glucose pyrophosphorylase 2)
- NUPR1 (nuclear protein 1, transcriptional regulator)
- CLDN7 (claudin 7)
- MT1X (metallothionein 1X)
- CEMIP (cell migration inducing hyaluronidase 1)
- AGTR1 (angiotensin II receptor type 1)
- ASNS (asparagine synthetase (glutamine-hydrolyzing))
- F2RL1 (F2R like trypsin receptor 1)
- SLC38A2 (solute carrier family 38 member 2)
- COL11A1 (collagen type XI alpha 1 chain)
- SLCO4A1 (solute carrier organic anion transporter family member 4A1)
- KDELR3 (KDEL endoplasmic reticulum protein retention receptor 3)
- TPM2 (tropomyosin 2)
- SCD (stearoyl-CoA desaturase)
- PLAC8 (placenta associated 8)
- MXI1 (MAX interactor 1, dimerization protein)
- IGF1 (insulin like growth factor 1)
- LRRC15 (leucine rich repeat containing 15)
- MT2A (metallothionein 2A)
- CTH (cystathionine gamma-lyase)
- GDF15 (growth differentiation factor 15)
- CITED2 (Cbp/p300 interacting transactivator with ED-rich tail 2)
- IFI27 (interferon alpha inducible protein 27)
- AQP9 (aquaporin 9)
- RHOQ (ras homolog family member Q)
- COMP (cartilage oligomeric matrix protein)
- H2AC25 (H2A clustered histone 25)
- TUFT1 (tuftelin 1)
- UGCG (UDP-glucose ceramide glucosyltransferase)
- MAN1A1 (mannosidase alpha class 1A member 1)
- TRIB3 (tribbles pseudokinase 3)
- TST (thiosulfate sulfurtransferase)
- NID2 (nidogen 2)
- BNIP3L (BCL2 interacting protein 3 like)
- HMOX1 (heme oxygenase 1)
- EXPH5 (exophilin 5)
- GABRP (gamma-aminobutyric acid type A receptor subunit pi)
- IFIT1 (interferon induced protein with tetratricopeptide repeats 1)
- AOX1 (aldehyde oxidase 1)
- PLAGL1 (PLAG1 like zinc finger 1)
- MYL1 (myosin light chain 1)
- TNFAIP6 (TNF alpha induced protein 6)
- PXMP2 (peroxisomal membrane protein 2)
- GARS1 (glycyl-tRNA synthetase 1)
- EFEMP1 (EGF-like fibulin extracellular matrix protein 1)
- WDTC1 (WD and tetratricopeptide repeats 1)
- COQ8A (coenzyme Q8A)
- ADAMTS5 (ADAM metallopeptidase with thrombospondin type 1 motif 5)
- NFAT5 (nuclear factor of activated T cells 5)
- CCNG2 (cyclin G2)
- TFPI (tissue factor pathway inhibitor)
- MT1F (metallothionein 1F)
- DDIT4 (DNA damage inducible transcript 4)
- AMOTL2 (angiomotin like 2)
- CSGALNACT2 (chondroitin sulfate N-acetylgalactosaminyltransferase 2)
- MT1G (metallothionein 1G)
- DDX10 (DEAD-box helicase 10)
- CXCL5 (C-X-C motif chemokine ligand 5)
- TPM1 (tropomyosin 1)
- MYL2 (myosin light chain 2)
- ASS1 (argininosuccinate synthase 1)
- 1060P11.3
- CHRDL1 (chordin like 1)
- DCN (decorin)
- ATF4 (activating transcription factor 4)
- FKBP14 (FKBP prolyl isomerase 14)
- TBC1D15 (TBC1 domain family member 15)
- HSPA6 (heat shock protein family A (Hsp70) member 6)
- PLAU (plasminogen activator, urokinase)
- ATF3 (activating transcription factor 3)
- DDAH1 (dimethylarginine dimethylaminohydrolase 1)
- GPX3 (glutathione peroxidase 3)
- TXNIP (thioredoxin interacting protein)
- SLN (sarcolipin)
- GADD45A (growth arrest and DNA damage inducible alpha)
- MT1M (metallothionein 1M)
- LOX (lysyl oxidase)
- CHIC2 (cysteine rich hydrophobic domain 2)
- SLC25A36 (solute carrier family 25 member 36)
- PCSK5 (proprotein convertase subtilisin/kexin type 5)
- AXL (AXL receptor tyrosine kinase)
- IKZF1 (IKAROS family zinc finger 1)
- PDZRN3 (PDZ domain containing ring finger 3)
- ACBD3 (acyl-CoA binding domain containing 3)
- TNNT1 (troponin T1, slow skeletal type)
- MAP1LC3B (microtubule associated protein 1 light chain 3 beta)
- MT1H (metallothionein 1H)
- AREG (amphiregulin)
- PHGDH (phosphoglycerate dehydrogenase)
- MYBPC1 (myosin binding protein C1)
- MT1HL1 (metallothionein 1H like 1)
- RBP4 (retinol binding protein 4)
- ASPN (asporin)
- PCK2 (phosphoenolpyruvate carboxykinase 2, mitochondrial)
- DUSP6 (dual specificity phosphatase 6)
- NFIL3 (nuclear factor, interleukin 3 regulated)
- XYLT1 (xylosyltransferase 1)
- ALDH2 (aldehyde dehydrogenase 2 family member)
- DDIT3 (DNA damage inducible transcript 3)
- ACP5 (acid phosphatase 5, tartrate resistant)
- MT1E (metallothionein 1E)
- SLC39A14 (solute carrier family 39 member 14)
- CACNA1A (calcium voltage-gated channel subunit alpha1 A)
- IL6 (interleukin 6)
- H1-0 (H1.0 linker histone)
- PDE4DIP (phosphodiesterase 4D interacting protein)
- NR1D2 (nuclear receptor subfamily 1 group D member 2)

Decreased expression (71):
- COL3A1 (collagen type III alpha 1 chain)
- ACSL3 (acyl-CoA synthetase long chain family member 3)
- GUCY1A1 (guanylate cyclase 1 soluble subunit alpha 1)
- LRP4 (LDL receptor related protein 4)
- YWHAZ (tyrosine 3-monooxygenase/tryptophan 5-monooxygenase activation protein zeta)
- LYPD1 (LY6/PLAUR domain containing 1)
- TP63 (tumor protein p63)
- TMEM14A (transmembrane protein 14A)
- RABGAP1L (RAB GTPase activating protein 1 like)
- COL1A2 (collagen type I alpha 2 chain)
- MEIS2 (Meis homeobox 2)
- CA12 (carbonic anhydrase 12)
- PTGER4 (prostaglandin E receptor 4)
- VCAN (versican)
- CD52 (CD52 molecule)
- PON2 (paraoxonase 2)
- TUBB2A (tubulin beta 2A class IIa)
- CAST (calpastatin)
- ALOX5AP (arachidonate 5-lipoxygenase activating protein)
- DLD (dihydrolipoamide dehydrogenase)
- SUCLG2 (succinate-CoA ligase GDP-forming subunit beta)
- NR2F1 (nuclear receptor subfamily 2 group F member 1)
- SRGN (serglycin)
- CALML3 (calmodulin like 3)
- RRM2 (ribonucleotide reductase regulatory subunit M2)
- KRT15 (keratin 15)
- ID3 (inhibitor of DNA binding 3)
- TNC (tenascin C)
- GZMA (granzyme A)
- AQP3 (aquaporin 3 (Gill blood group))
- NRCAM (neuronal cell adhesion molecule)
- LEF1 (lymphoid enhancer binding factor 1)
- KRT6A (keratin 6A)
- DNAJA1 (DnaJ heat shock protein family (Hsp40) member A1)
- PTCH1 (patched 1)
- AUTS2 (activator of transcription and developmental regulator AUTS2)
- CD24 (CD24 molecule)
- TIPARP (TCDD inducible poly(ADP-ribose) polymerase)
- FGFR3 (fibroblast growth factor receptor 3)
- SRSF3 (serine and arginine rich splicing factor 3)
- CST7 (cystatin F)
- CXADR (CXADR cell adhesion molecule)
- RGS1 (regulator of G protein signaling 1)
- LTBP1 (latent transforming growth factor beta binding protein 1)
- CCND2 (cyclin D2)
- MYOF (myoferlin)
- CCL5 (C-C motif chemokine ligand 5)
- CCDC86 (coiled-coil domain containing 86)
- CROT (carnitine O-octanoyltransferase)
- TSPAN12 (tetraspanin 12)
- GNAS (GNAS complex locus)
- RNH1 (ribonuclease/angiogenin inhibitor 1)
- PEG10 (paternally expressed 10)
- ARHGDIB (Rho GDP dissociation inhibitor beta)
- SYNCRIP (synaptotagmin binding cytoplasmic RNA interacting protein)
- FHOD3 (formin homology 2 domain containing 3)
- FTH1 (ferritin heavy chain 1)
- SRSF2 (serine and arginine rich splicing factor 2)
- FCGBP (Fc gamma binding protein)
- RFC2 (replication factor C subunit 2)
- RBP1 (retinol binding protein 1)
- GATA3 (GATA binding protein 3)
- CXCL9 (C-X-C motif chemokine ligand 9)
- PUDP (pseudouridine 5'-phosphatase)
- RGCC (regulator of cell cycle)
- CEMIP2 (cell migration inducing hyaluronidase 2)
- FABP5 (fatty acid binding protein 5)
- LUM (lumican)
- REEP1 (receptor accessory protein 1)
- GCH1 (GTP cyclohydrolase 1)
- GRWD1 (glutamate rich WD repeat containing 1)
